Organism: Homo sapiens
Source: CM4AI KOLF21J CRISPRi Gene Perturbation Atlas, Harmonizome

Up-regulated genes (233):
ABCG8, ACOT12, ADAD2, ADGRD1, AIPL1, AKNAD1, ALAS2, ALG10B, ANGPTL8, ANKRD63, APLN, ASAH2, AZGP1, BGLAP, BSX, C11orf91, C1orf162, C1orf202, C1orf53, C1QTNF1, C6, CAMK2B, CBX4, CD177, CD248,
CD27, CD5, CD69, CDK16, CNTN6, COG3, CYP26A1, CYP3A7, CYP4Z1, DCAF12L2, DDX53, DGKA, DKK1, DLK2, DMRT1, DNAH8, DND1, DOK2, DPRX, EFCAB9, EMCN, EQTN, ERVV-2, ETV3L, F2RL2,
F5, FADS6, FAM163A, FAM181B, FAM186A, FATE1, FBP1, FBXO39, FBXW10B, FIBIN, FIMP1, FNDC3B, FNDC8, FPR1, GABRA4, GAGE10, GFY, GMNC, GOLGA8K, GPR62, GPR75, GPRC5A, GRK7, GRP, GSKIP,
GSTM5, GUCY2F, H2BW2, H3C3, HBA2, HHLA2, HIC1, HLA-DOB, HLA-DQA1, HMBS, HORMAD1, HSD17B13, HSPA1L, IL16, IL26, IRF5, ITGA8, ITGAM, JAG1, JUNB, KCNA6, KCNE2, KCNJ1, KCNN4, KLHL10,
KLK7, KRT86, LAMB4, LCN10, LDHC, LHX2, LILRB3, LIPH, LOC112694756, LOC124900192, LYPD5, LZTS2, MAGED4B, MATCAP2, MIA, MICB, MLST8, MS4A1, MSX1, MUC17, MYBPHL, MYCBP, MYMX, MYOC, NACAD,
NBPF10, NFATC2IP, NFIX, NGB, NHLRC4, NIM1K, NLRP3, NLRP9, NNMT, NPHS2, NRROS, NTSR1, OR13G1, OR1C1, OR2A7, OR8A1, OR9H1, OR9Q1, P2RX2, PABPC1L2B, PCDHA13, PCDHA2, PCDHB12, PCDHGA9, PCDHGB2,
PCDHGB5, PDZD9, PENK, PHYHIPL, PIK3C2G, PLA2G2C, PM20D1, POF1B, PPP1R14B, PRDM1, PRKG2, PRLHR, PROX2, RAB9B, RASSF1, RBM24, RBM44, REEP1, RGS7, RHOJ, RNF224, ROBO4, RP1, RPLP0, RSPO1,
RTP3, RUVBL1, SCARA5, SCNN1G, SCX, SEL1L2, SERPINE3, SGCZ, SHISA3, SLC17A8, SLC22A11, SLC25A38, SLC2A7, SLC32A1, SLFN11, SMIM38, SMPD1, SNUPN, SPATA2L, SPATC1L, SPINK13, SPMIP1, SPOCD1, STEAP4, STRADB,
SUGCT, SUMF1, SUPT20HL2, TAF12, TBPL2, TEKT5, TESPA1, TGM1, TLCD1, TMEM132D, TMEM235, TMEM40, TMOD4, TMPRSS12, TNFRSF17, TPPP, TPPP2, TTC9B, TUBB1, UCP2, UGT1A3, UQCC6, VAV1, VAX2, VEGFD,
VPS51, VSNL1, WDFY4, XCR1, ZC2HC1B, ZNF491, ZNF98, ZPBP

Silenced gene: OSGEPL1
